Organism: Homo sapiens
Source: Enrichr library LINCS L1000 Chem Pert
Set type: genes differentially expressed after treatment with a drug or compound
Resource: https://clue.io/

Up-regulated or higher (39):
ABCA5, ABCA6, ACSBG1, AKR1C1, AQP1, ARFGAP1, ATF1, ATXN2L, AURKA, BCKDK, CA14, CALHM2, CAPRIN1, CARMIL1, CCL5, CD3E, CD8B, CDC14B, CLDN7, CNOT4, CRY2, CTNNA1, CYLD, DDR1, ENPP1,
FDFT1, FGA, FNDC4, H2BC8, IDS, IL27RA, ITSN1, MAPKBP1, MISP, NR0B1, NR0B2, OR2B2, RAC2, SHC1

Down-regulated or lower (11):
- ERBB3 (erb-b2 receptor tyrosine kinase 3)
- URI1 (URI1 prefoldin like chaperone)
- GMFB (glia maturation factor beta)
- CTAG2 (cancer/testis antigen 2)
- FOXJ3 (forkhead box J3)
- PTPN6 (protein tyrosine phosphatase non-receptor type 6)
- RFX5 (regulatory factor X5)
- HTR2C (5-hydroxytryptamine receptor 2C)
- ITCH (itchy E3 ubiquitin protein ligase)
- TRAPPC3 (trafficking protein particle complex subunit 3)
- NOLC1 (nucleolar and coiled-body phosphoprotein 1)

Gene set: CPC019 A375 6H-BRD-K86027709-10.0
